Organism: Homo sapiens
Source: Harmonizome dataset Tahoe Therapeutics Tahoe 100M Perturbation Atlas
Set type: drug perturbation
Association: gene-drug perturbation associations by differential expression of gene following drug perturbation
Measurement: gene expression by RNA-seq

Increased expression (100):
PNISR, SBF2, FTL, HSP90AB1, SET, ADAM9, ZNF292, LPP, HNRNPU, AFF4, MDM2, MEF2A, RAB6A, MATR3, RPL11, REV3L, MKLN1, NAMPT, XPO1, RPL37, BBX, ANKRD12, DSCAM, PIK3C2A, MAP4K5,
EIF4G2, ZMYM2, STAT3, GPC6, ERBB4, SLMAP, BIRC6, PCBP2, ZC3HAV1, SPTBN1, DNAJC5, PRRC2C, RACK1, JMJD1C, TXNRD1, ARID4B, FMN1, RNF145, NIPBL, MARCHF6, DYRK1A, NF1, OGA, ASCC3, HELZ,
NCOR2, USP3, CD109, MED13L, RPL31, FTH1, TMEM123, TPR, GNAS, ZFAND3, FNDC3A, LIMS1, PPP6R3, AKAP9, TBL1XR1, PTK2, ARIH1, VMP1, ACTG1, ANXA2, ZNF148, SERPINE1, LDHA, RBPJ, PSME4,
KMT2C, RPLP1, RPS12, NDRG1, UBR5, EEF2, SQSTM1, DOCK5, MGAT5, RTN4, ELL2, POLR2A, PTPN14, PGK1, RPS3, GSK3B, PDE10A, GPRC5A, YWHAZ, ZNF638, PPFIBP1, MBNL1, ANKRD11, EGFR, PLOD2

Decreased expression (100):
- ROBO2 (roundabout guidance receptor 2)
- EXT1 (exostosin glycosyltransferase 1)
- HMGA2 (high mobility group AT-hook 2)
- GAPDH (glyceraldehyde-3-phosphate dehydrogenase)
- CDH13 (cadherin 13)
- HSPA5 (heat shock protein family A (Hsp70) member 5)
- TRIO (trio Rho guanine nucleotide exchange factor)
- FN1 (fibronectin 1)
- NAV2 (neuron navigator 2)
- TPT1 (tumor protein, translationally-controlled 1)
- ASPH (aspartate beta-hydroxylase)
- LMO7 (LIM domain 7)
- GBE1 (1,4-alpha-glucan branching enzyme 1)
- GCC2 (GRIP and coiled-coil domain containing 2)
- PTGS2 (prostaglandin-endoperoxide synthase 2)
- SIPA1L3 (signal induced proliferation associated 1 like 3)
- SAMD4A (sterile alpha motif domain containing 4A)
- MAP4K4 (mitogen-activated protein kinase kinase kinase kinase 4)
- NPAS2 (neuronal PAS domain protein 2)
- DCBLD2 (discoidin, CUB and LCCL domain containing 2)
- PRKCA (protein kinase C alpha)
- CTNNB1 (catenin beta 1)
- PABPC1 (poly(A) binding protein cytoplasmic 1)
- NALF1 (NALCN channel auxiliary factor 1)
- TPM4 (tropomyosin 4)
- DIAPH2 (diaphanous related formin 2)
- AKAP13 (A-kinase anchoring protein 13)
- INHBA (inhibin subunit beta A)
- N4BP2L2 (NEDD4 binding protein 2 like 2)
- TBC1D8 (TBC1 domain family member 8)
- ZBTB20 (zinc finger and BTB domain containing 20)
- AKAP12 (A-kinase anchoring protein 12)
- NKD1 (NKD inhibitor of Wnt signaling pathway 1)
- VCL (vinculin)
- IGF2BP2 (insulin like growth factor 2 mRNA binding protein 2)
- RPS25 (ribosomal protein S25)
- VIM (vimentin)
- RPL35A (ribosomal protein L35a)
- TNS3 (tensin 3)
- SMYD3 (SET and MYND domain containing 3)
- ENO1 (enolase 1)
- CANX (calnexin)
- ELOF1 (elongation factor 1)
- HSP90AA1 (heat shock protein 90 alpha family class A member 1)
- GRAMD1B (GRAM domain containing 1B)
- PDLIM5 (PDZ and LIM domain 5)
- PDE4D (phosphodiesterase 4D)
- MYCBP2 (MYC binding protein 2)
- FRMD4A (FERM domain containing 4A)
- SEC31A (SEC31 homolog A, COPII component)
- LAMB3 (laminin subunit beta 3)
- LAMA4 (laminin subunit alpha 4)
- MBD5 (methyl-CpG binding domain protein 5)
- CDK6 (cyclin dependent kinase 6)
- SND1 (staphylococcal nuclease and tudor domain containing 1)
- RPS19 (ribosomal protein S19)
- WSB1 (WD repeat and SOCS box containing 1)
- HNRNPC (heterogeneous nuclear ribonucleoprotein C)
- MED13 (mediator complex subunit 13)
- CXCL8 (C-X-C motif chemokine ligand 8)
- KCNMA1 (potassium calcium-activated channel subfamily M alpha 1)
- MACF1 (microtubule actin crosslinking factor 1)
- FMNL2 (formin like 2)
- DYNC1H1 (dynein cytoplasmic 1 heavy chain 1)
- SEMA3A (semaphorin 3A)
- P4HA1 (prolyl 4-hydroxylase subunit alpha 1)
- MCL1 (MCL1 apoptosis regulator, BCL2 family member)
- MSN (moesin)
- USP34 (ubiquitin specific peptidase 34)
- SLC2A3 (solute carrier family 2 member 3)
- BRIP1 (BRCA1 interacting DNA helicase 1)
- SLC2A1 (solute carrier family 2 member 1)
- IGFBP3 (insulin like growth factor binding protein 3)
- RAB2A (RAB2A, member RAS oncogene family)
- PICALM (phosphatidylinositol binding clathrin assembly protein)
- MT2A (metallothionein 2A)
- PSD3 (pleckstrin and Sec7 domain containing 3)
- HSP90B1 (heat shock protein 90 beta family member 1)
- B4GALT5 (beta-1,4-galactosyltransferase 5)
- RPS6 (ribosomal protein S6)
- KPNB1 (karyopherin subunit beta 1)
- DST (dystonin)
- P4HB (prolyl 4-hydroxylase subunit beta)
- TMSB10 (thymosin beta 10)
- SRRM2 (serine/arginine repetitive matrix 2)
- ANKRD28 (ankyrin repeat domain 28)
- THSD4 (thrombospondin type 1 domain containing 4)
- GNB1 (G protein subunit beta 1)
- RPL34 (ribosomal protein L34)
- PTMA (prothymosin alpha)
- TCF7L2 (transcription factor 7 like 2)
- ARID1B (AT-rich interaction domain 1B)
- TTC3 (tetratricopeptide repeat domain 3)
- MMAB (metabolism of cobalamin associated B)
- RUNX1 (RUNX family transcription factor 1)
- MAML2 (mastermind like transcriptional coactivator 2)
- GPBP1 (GC-rich promoter binding protein 1)
- TRA2A (transformer 2 alpha homolog)
- BTBD9 (BTB domain containing 9)
- MYO1E (myosin IE)

Set: Flutamide_NCI-H596
Flutamide perturbation in NCI-H596 cell line (Tahoe Therapeutics)
